Organism: Mus musculus
Source: Enrichr library RNAseq Automatic GEO Signatures Mouse
Set type: genes differentially expressed between conditions of a GEO RNA-seq study

Up-regulated or higher (250):
Cd300lb Tpd52 Igsf6 H13 H3f3a Emb Kctd10 Nabp1 Nxpe4 Stx3 Klf13 Sidt2 Card19 Rara Polb Niban1 Myl12b Tifab Anxa5 Sqor 5031439G07Rik Clec2i Oaz2 Id3 Usb1
Csgalnact2 Ing3 Tmcc1 Nadk Hacd4 Adipor1 Ncf4 Gm2a Arhgap9 Acaa2 Rsu1 Vnn3 Ceacam1 Arhgap26 Rras Fes Bin3 Jarid2 Wfdc17 Kdm7a Napsa Mbp Cyp39a1 Agfg1 B3gnt8
Abcd1 Rassf5 H2aj Sirpb1c Fam234a Lsp1 Nfil3 Cyria Stom Rp9 Cyp4f16 Gstp1 Ostf1 Rasa3 Lpcat4 Selenbp1 Rarg Ly6a2 Cytip Metrnl Macir Tom1 Casp2 Tnfsf13 Arpc5
Atg4c Tmsb10 Dnase1l1 Cd300a Hbb-bs Apol11b Capn2 Sgk3 Lats2 Emilin1 Hba-a2 Map1lc3b Ms4a6b Alox5ap Tmem71 Mgst1 Pi16 Arhgef10l Hgsnat Septin9 Scarb1 Taok3 Aldh1b1 Stat5b Ptpn22
Prr13 Anxa6 Fam32a Krt80 Esyt1 Dhx40 Mknk2 Ccr2 Myo1g Ampd3 Glipr1 Dazap2 N4bp2l1 Rgs14 Maf1 Elmo2 Cd47 Kcne3 Mob3b Bnip3l Adss1 Ncf2 Stk24 Ppp2cb Diaph1
Pid1 Smim14 Scp2 Ctdsp2 Dr1 Ap2a2 Eif4ebp2 Sat1 Klf2 Tmem51 Add3 Auh Rnd3 Atp6v1b2 Myadm Tnfrsf1b Slc66a2 Tmem38b Idh1 Gpr141 Rbms1 Nop53 Rnase6 Marchf2 Thap11 Rassf4
Dedd2 Sephs2 Ctdsp1 Limd1 Fam89b Ctps2 Cdc42se1 Clec4a1 Tcp11l2 Stk17b Rem1 Herc4 Ndrg1 Rin3 Agpat4 Relt Taldo1 Icam2 Mob3a Myo1f Ccl9 Ptpro Nedd9 Dipk1a Coro1a
Svil Myd88 Slk Apobr Foxp1 Coro1b St3gal4 Stk38 Eif4e3 Cdc42ep4 Prpf18 Ikbkb Mfsd6 Fgr Irf2 Syk Atg7 Cnn2 Soat1 Rap1a Cib1 Sirpd Gmfg Sap30 Mkrn1
Inpp5k Gstm1 Clec4a3 Prkx Pirb Ccdc28b F13a1 Sorl1 Fam107b Mrpl33 6430548M08Rik Nkiras2 Pik3cd Skint3 Cers6 Ddhd1 Slc71a2 Msrb1 Ttc7 Rab31 Cblb BC028528 Ppp2r5a Ms4a4a Hlcs
Smpdl3a Slc8b1 Cdk2ap2 Ap1s2 Rasgrp4 Slc35c1 Usf1 Galnt9 Abtb1 Dusp22 Aldh2 Kctd20 Lyz2 Gsr Ldlrad3 Trim16 Itga4 Pdlim5 Hmgcl Dok3 Hpcal1 St8sia4 Atp2b1 Sell

Down-regulated or lower (250):
Aars1, Abcc3, Abcg2, Abhd12, Acsl4, Adi1, Adora3, Afp, Aif1, Aldh7a1, Alg8, Anxa3, Apbb2, Apex1, Armc5, Arsb, Atp6v0a2, Atp8a1, B3galt5, Bcl2l1, Bik, Bin1, Bmp2k, C1qa, C1qb,
C1qbp, C1qc, C3ar1, Camk1, Capn3, Cars1, Ccl12, Ccr5, Ccrl2, Cct3, Cd164, Cd180, Cd34, Cd63, Cd81, Cd83, Cd86, Cd9, Cdk18, Cebpzos, Cep112, Chd7, Ckb, Clgn, Cryba4,
Crybb1, Csf1, Ctsd, Ctsl, Ctsz, Cttnbp2nl, Cxcl16, Cyfip1, Ddx31, Ddx43, Denr, Dnmt3a, Dtnbp1, Dtx4, Dyrk4, Efhd2, Entpd1, Epb41l2, Epha2, Ergic1, Ets2, Etv5, Eva1a, Extl3, Eya4,
F3, Fads1, Fam167b, Fcgr3, Fgd2, Fgf13, Gal3st4, Gatm, Gfap, Gna12, Gna15, Gns, Golm1, Golt1b, Gpr84, Grap, Grn, Gsg1, Gtf2h2, Hacd2, Havcr2, Hcar2, Hebp1, Hexb, Hk2,
Hmgn1, Hpgds, Hps4, Hsp90aa1, Hsp90b1, Hvcn1, Icosl, Il1a, Il21r, Ilf3, Itga6, Itgb5, Itm2c, Ivns1abp, Jak3, Kcnk6, Kitl, Klhl13, Lacc1, Lair1, Laptm4b, Ldhb, Lgmn, Lhfpl2, Lpcat2,
Lrguk, Lrrc3, Ly6g6e, Ly86, Lyplal1, Mafb, Man1a2, Mcm3, Med22, Mgat4a, Mmp14, Mag, Myo7a, Mzt2, Naglu, Nckap5l, Nectin2, Nek6, Myc, Nop2, Nop56, Npl, Ntpcr, Nucleolin, Nudt9,
Ocln, Olfml3, Ophn1, Oxct1, P2ry13, Pald1, Pde3b, Pdia4, Pea15a, Pear1, Pecr, Phgdh, Pign, Pik3r1, Pla2g4a, Plekhg5, Plod1, Pon3, Ppp1r14b, Prmt5, Pros1, Prps2, Ptgs1, Pvrig, Rab3il1,
Rasal3, Rcn1, Renbp, Retreg1, Rhoc, Rhoh, Rnf128, RP23-145I16.3, Rtcb, Ryk, Scamp1, Scoc, Sema4c, Shmt2, Sipa1l2, Ski, Slamf6, Slamf9, Slc12a9, Slc15a3, Slc16a1, Slc23a2, Slc25a25, Slc29a3, Slc37a2,
Slc3a2, Slc46a1, Slc7a5, Slc7a8, Slco2b1, Smim3, Socs3, Sparc, Spart, Spats2, Spint1, Spire1, Spns2, Spsb1, Srm, St6galnac4, Styxl2, Suclg2, Sv2a, Syngr1, Tbxas1, Tent5c, Tgfa, Tgfbr2, Thbs2,
Tjp1, Tlr3, Tmem106c, Tmem119, Tmem97, Tnfrsf11a, Tnfsf13b, Tpbgl, Tppp, Tspan3, Tspan4, Tspan7, Ttc9, Tuba1b, Tubgcp5, Unc5cl, Usp2, Vash1, Vegfb, Vstm4, Wnk1, Wscd1, Wtip, Xtbd1, Ywhah

Gene list: Mononuclear Phagocytes Locally Adapt GSE107790 1
Study: GSE107790
